Organism: Homo sapiens
Source: Harmonizome dataset LINCS L1000 CMAP Signatures of Differentially Expressed Genes for Small Molecules
Set type: small molecule perturbation
Association: gene-small molecule associations by differential expression of gene following small molecule perturbation
Measurement: gene expression by L1000 assay

Increased expression (85):
1060P11.3 ACTR2 ADIRF AEBP1 ALDH3A2 ANGPTL2 ATP2A3 BLNK CA2 CA9 CD24 CKB COBLL1 COL1A2 COL3A1 COL4A5 COL6A2 COXFA4L2 CPE DHCR24 DLK1 ENPEP EPHX1 EXPH5 F13A1
F3 FAM149A FGF13 FGFR3 FHL1 FOXF1 GASK1B GPM6A GRN GUCY1B1 HGF HLA-DQA1 HLA-DQB1 IDH2 IGFBP2 IGFBP5 IQGAP1 ITM2A KCNK3 LCN2 LOC100505650 MACROH2A1 MAN1A1 MME MMP9
MXRA5 NEAT1 NID2 NMU NRP1 OLFM4 OLFML2A PCP4 PLAGL1 PLCB1 PPFIBP1 PRKAR2B RBP1 REG1A RGCC RUBCNL S100A8 S100A9 SCD SCD5 SCNN1A SELENBP1 SLC16A7 SOX11 SSPN
SST STAR STC1 TCF21 TCF4 THY1 TMSB15A TPSAB1 TRHDE ZDHHC11

Decreased expression (154):
CHIC2, KIF14, GCLM, FBXO7, NFKBIA, MIOS, ARL4A, IER2, TSC22D1, AURKA, XBP1, GSPT2, CDCA4, LPAR1, FZD7, MAFF, PHF20, KIN, IDI1, MRPS12, CHPT1, PRPF4, FOSL1, GOSR1, PACSIN2,
MAP4K4, TSPYL4, COASY, SFN, DKK1, GTF2E1, CENPA, NUP62, RANBP2, S100A2, CTNND1, ADGRG2, ZFAND5, PIGC, CORO1C, TRIM29, GEM, ASF1A, RBM34, CBR3, MRPL15, TGM2, PDE4DIP, NAT1, THAP11,
MTF2, PATZ1, SORBS3, RBM15, TJP2, IER3, NUP98, CDC6, HSPH1, RASA1, VGLL4, CRY1, RGS1, ZFP36L2, RIT1, TOB2, KRT7, HSPA8, AP1S2, SRGN, SOX9, KRT6B, PLPP3, APOBEC3B, MRPS31,
CDC42EP4, KEAP1, MYC, SPRY2, NET1, ZNF146, NBN, GABRP, CCNA2, RPP38, TM4SF1, ABCF3, SCO2, IER5, BLCAP, WAPL, HMOX1, RRP8, ARMCX6, MEPCE, HSPA2, USP1, PDS5B, KPNA2, PLAC8,
NFIL3, FKBP11, CENPN, HOXC6, DUSP5, CDC25A, BTG1, SMAD3, GADD45B, HSPA1A, EED, MSH6, DNAJB1, BIRC2, TXNDC9, TEFM, AAK1, SMAD7, UTP3, HOXA5, MCM10, IGFBP4, PRORP, CDR2, NXT1,
SUV39H1, PDCD10, EHD1, JMJD6, WEE1, RUNX3, PDGFA, KRT14, KRT17, TIPARP, UGCG, LMNA, RAB14, SIX2, TES, OSER1, GRWD1, LYPD3, POLE2, DNAJA1, BAG3, RTCB, TIMM9, UMPS, NOTCH2,
PPFIBP2, HOMER1, MMP7, ANK3

Gene set: BRD-K38615104_-666_HA1E_6.0_h_10.0_um
